Organism: Homo sapiens
Source: Enrichr library HDSigDB Human 2021
Set type: gene signatures collected for Huntington's disease research
Resource: https://www.hdinhd.org/

Genes (46):
- ALCAM (activated leukocyte cell adhesion molecule)
- ALDOC (aldolase, fructose-bisphosphate C)
- ATP2A2 (ATPase sarcoplasmic/endoplasmic reticulum Ca2+ transporting 2)
- ATP2A3 (ATPase sarcoplasmic/endoplasmic reticulum Ca2+ transporting 3)
- BASP1 (brain abundant membrane attached signal protein 1)
- C1QA (complement C1q A chain)
- CALB1 (calbindin 1)
- CASP3 (caspase 3)
- CBLN1 (cerebellin 1 precursor)
- CBX4 (chromobox 4)
- CCDC28B (coiled-coil domain containing 28B)
- CCND1 (cyclin D1)
- CD200 (CD200 molecule)
- CDKN1C (cyclin dependent kinase inhibitor 1C)
- COL18A1 (collagen type XVIII alpha 1 chain)
- CRHR1 (corticotropin releasing hormone receptor 1)
- CRYM (crystallin mu)
- CTSS (cathepsin S)
- EOMES (eomesodermin)
- EPS8 (EGFR pathway substrate 8, signaling adaptor)
- FAM107B (family with sequence similarity 107 member B)
- FGF7 (fibroblast growth factor 7)
- GFAP (glial fibrillary acidic protein)
- HOMER3 (homer scaffold protein 3)
- IGFBP5 (insulin like growth factor binding protein 5)
- INPP5A (inositol polyphosphate-5-phosphatase A)
- ITPR1 (inositol 1,4,5-trisphosphate receptor type 1)
- LGALS3 (galectin 3)
- LINC02210-CRHR1 (LINC02210-CRHR1 readthrough)
- LTBP2 (latent transforming growth factor beta binding protein 2)
- NAB2 (NGFI-A binding protein 2)
- NPTX1 (neuronal pentraxin 1)
- NSG1 (neuronal vesicle trafficking associated 1)
- PCP4 (Purkinje cell protein 4)
- PENK (proenkephalin)
- PRKCG (protein kinase C gamma)
- PTPRM (protein tyrosine phosphatase receptor type M)
- PVALB (parvalbumin)
- RGS8 (regulator of G protein signaling 8)
- RPL24 (ribosomal protein L24)
- SLC1A6 (solute carrier family 1 member 6)
- TMEM119 (transmembrane protein 119)
- TYROBP (transmembrane immune signaling adaptor TYROBP)
- WTAP (WT1 associated protein)
- YWHAH (tyrosine 3-monooxygenase/tryptophan 5-monooxygenase activation protein eta)
- ZDHHC14 (zDHHC palmitoyltransferase 14)

Gene list: NES144 Changed Genes In Cerebellum Of 10 Mon A39 HD Mice GSE3248
Study: GSE3248
